Organism: Homo sapiens
Source: Enrichr library LINCS L1000 Chem Pert
Set type: genes differentially expressed after treatment with a drug or compound
Resource: https://clue.io/

Up-regulated or higher (17):
ACSF2, CDKN2D, HTR5A, HAVCR1, PPP6R1, JMJD7, WASHC3, DTNA, IL21R, EIF2B3, FOXF1, COPZ2, CDK1, ARPC2, ATP8B2, CDV3, AKT1

Down-regulated or lower (18):
ZNF10, BRD4, NOSIP, ZMIZ1, ATP2B2, GNPAT, RBM15B, ARSD, ASH1L, APOC4, NR3C1, BRCA2, CMAS, REX1BD, ASGR2, CPNE3, ARHGAP15, FAM184A

Gene list: CPC019 VCAP 24H-BRD-A71707563-10.0
